Organism: Homo sapiens
Source: Enrichr library Drug Perturbations from GEO 2014
Set type: genes differentially expressed after treatment with a drug or compound
Resource: http://www.ncbi.nlm.nih.gov/geo/

Up-regulated or higher (1191):
AARS1, ABCC1, ABCC4, ABHD16A, ABHD17A, ABL1, ABL2, ACADVL, ACER3, ACO2, ACTB, ACTG1, ACTN1, ACTN4, ACTR1A, ACTR1B, ACVRL1, ADAMTS18, ADAR, ADD1, ADGRG1, ADRM1, ADSL, ADTRP, AFAP1,
AGAP3, AHCY, AHCYL1, AHNAK2, AIF1L, AKAP11, AKAP17A, AKR1A1, AKR1B1, AKT1, ALDH2, ALDOA, ALKBH7, ANAPC5, ANGPTL4, ANKRD9, ANPEP, ANXA6, AP1M1, AP2A2, AP2M1, AP2S1, APEX1, APLN, APLP2,
APMAP, APRT, ARAP3, ARF3, ARFGEF3, ARFIP2, ARHGAP17, ARHGDIA, ARHGEF15, ARID1A, ARIH2, ARL6IP4, ARPC1A, ARPC1B, ARPC2, ARPC5L, ARRB1, ASXL1, ATG101, ATOX1, ATP11B, ATP1A1, ATP2A2, ATP5F1B, ATP5F1C,
ATP5F1D, ATP5MC2, ATP5MC3, ATP5MF, ATP5PO, ATP6AP1, ATP6V0C, ATP6V0D1, ATP6V1F, ATXN7L3, AUP1, AURKAIP1, B4GALT2, BACC1, BACE2, BAG3, BAG6, BANF1, BCAP31, BCAS3, BCL2L1, BCL6B, BCLAF1, BEX3, BGN,
BID, BIN1, BLVRB, BNIP3, BOK, BOLA2B, BRAF, BRI3, BTBD2, BTG1, C12orf57, C19orf53, C1QTNF5, C4orf17, CABLES1, CACNB3, CAD, CALR, CALU, CAPG, CAPN2, CAPNS1, CAPZB, CAR9, CARM1,
CAV1, CAVIN1, CAVIN3, CBS, CCDC50, CCDC73, CCDC85B, CCDC86, CCN1, CCN2, CCND2, CCNI, CCNL2, CCT3, CCT7, CD151, CD34, CD59, CD81, CD93, CD99, CDC34, CDC37, CDC42BPA, CDC42EP5,
CDIPT, CDK4, CEACAM5, CENPN, CERS2, CFL1, CHAC1, CHD4, CHID1, CHLSN, CHMP2A, CHMP3, CHPF2, CINP, CIZ1, CLDN5, CLEC14A, CLPTM1L, CLSTN1, CLTA, CLTB, CLU, CMC2, CMC4, CMTM7,
CNBP, CNPY2, CNTNAP4, COL18A1, COL4A1, COL4A2, COL5A1, COLGALT1, COMMD1, COMMD4, COMT, COPA, COPE, COTL1, COX5A, COX7BP1, COX8A, CPNE1, CPNE2, CPNE5, CPSF1, CRELD2, CRIP2, CRTAP, CRTC3,
CS, CSNK2A2, CSNK2B, CSRP1, CST3, CSTB, CTBP1, CTBP2, CTNNA1, CTNND1, CTSA, CTSB, CTSC, CUEDC2, CUTA, CYB561, CYC1, CYFIP1, CYP2C19, CYP4F12, DAB2, DAD1, DALRD3, DBI, DCAF6,
DCHS1, DCTD, DCTN1, DDAH2, DDB1, DDIT4, DDOST, DDX39B, DDX41, DEF8, DENND11, DEXI, DGCR12, DGKZ, DHCR7, DHRS3, DHX30, DIO3OS, DIPK1B, DKK3, DLC1, DND1, DNPEP, DOCK1, DOCK6,
DOK2, DOLPP1, DPYSL3, DRAP1, DUS1L, DUSP1, DUSP3, DUT, DYNC1H1, DYNLL1, DYRK2, DYSF, ECE1, ECHS1, ECSCR, EDF1, EEF1A1, EEF1D, EEF1G, EEF2, EFEMP1, EFEMP2, EFTUD2, EGFL6, EGFL7,
EHD2, EHD4, EIF1, EIF2AK1, EIF2B4, EIF3A, EIF3B, EIF3C, EIF3CL, EIF3G, EIF3I, EIF3K, EIF3L, EIF4A1, EIF4EBP1, EIF4G1, EIF4H, EIF5A, EIF6, ELF4, ELOB, EMID1, EML3, EMP3, ENG,
ENO1, ENTREP3, EPHA2, EPHB4, ERCC1, ERG28, ERGIC3, ERP29, ESAM, ESD, ETFB, ETHE1, EXOSC7, EXT1, EZH1, FAAP20, FADS2, FADS3, FAHD2A, FAM171A1, FAM174B, FAM234A, FAM43A, FAM50A, FAM78A,
FAM89B, FARP1, FASTK, FAU, FBLIM1, FBLN5, FBRS, FBXO7, FCGRT, FDFT1, FDPS, FEZ2, FGFR1, FHIP2B, FHL2, FHOD1, FIBP, FIS1, FJX1, FKBP11, FKBP1A, FKBP4, FLII, FLNA, FLNB,
FLOT1, FLOT2, FLT4, FN1, FOSL1, FOXC2, FOXK2, FRMD4A, FRMD6, FSCN1, FSTL1, FTL, FURIN, FXYD5, FXYD6, FZD3, FZD4, G3BP1, G6PD, GABARAP, GADD45B, GADD45GIP1, GAK, GALM, GALNT2,
GANAB, GAPDH, GAPDHP62, GARS1, GAS6, GATD1, GDE1, GDF15, GDI1, GGA1, GIPC1, GIPC3, GLB1, GLIPR2, GLIS3, GLRX3, GLT8D1, GNA11, GNA12, GNAI2, GNAS, GNB2, GNG5, GORASP2, GOT2,
GPI, GPR107, GPX1, GPX4, GRHPR, GRK4, GRK5, GRN, GSN, GSTM3, GSTO1, GSTP1, GUCD1, GUK1, GUSB, H1-10, H2AZ2, H3-3B, H3P6, HADHA, HCG_1749005, HDAC1, HDAC7, HDGF, HDLBP,
HEXA, HGS, HGSNAT, HHIP-AS1, HIGD2A, HINT1, HIPK1, HK1, HLA-A, HLA-B, HLA-C, HLA-DRB1, HLA-E, HLA-F, HLA-G, HLA-H, HM13, HMG20B, HMGA1, HMGA1P4, HMOX2, HNRNPA1P27, HNRNPA2B1, HNRNPA3, HNRNPM,
HOMER3, HPCAL1, HSF1, HSP90AB1, HSP90B1, HSPA8, HSPB1, HSPG2, HTRA1, HUWE1, HYI, HYOU1, IAH1, IARS1, ICAM2, ID3, IDH2, IDH3B, IDH3G, IDI1, IFITM1, IFITM2, IFITM3, IFRD2, IFT54,
IGFBP4, IGFBP7, IHH, IKBKE, IL32, IL4R, ILK, IMP4, IMPDH2, INPPL1, IRAK1, ISY1, ITGA5, ITM2B, IVNS1ABP, JAG2, JAK1, JDP2, JPT1, JTB, JUND, JUP, KARS1, KCND3, KDELR2,
KHDRBS3, KHNYN, KIAA1755, KIF9, KLC1, KLHDC4, KLHDC8B, KNL1, KRT12, KRT18, KRT7, KRT8, KRTCAP2, LAMB2, LAMC1, LAMP1, LAMTOR1, LAMTOR2, LAPTM4B, LAPTM5, LDB3, LGALS3, LMAN2, LMNA, LOC100101267,
LOC100144597, LOC100288911, LOC100289079, LOC100505650, LOC100506241, LOC100506421, LOC150776, LOC284865, LOC339047, LOC388344, LOC388796, LOC391020, LOC399491, LOC402057, LOC550643, LOC613037, LOC643837, LOC644879, LOC728026, LOC729680, LOXL2, LPCAT1, LRP11, LRPAP1, LRRC10B,
LRRC4B, LSM2, LSM4, LTA4H, LTAP1, LTBP2, LTBP3, LTBR, LTN1, LXN, LY6G6C, LYL1, LYPD1, MACF1, MAF1, MAGED1, MAGED2, MALSU1, MAN2B1, MANF, MAP1S, MAP2K3, MAP4, MAP7D1, MAPK1IP1L,
MAPK3, MARCHF4, MARCKSL1, MARK4, MARS1, MAST4, MAZ, MBOAT7, MCAM, MCM7, MDK, MEA1, MED15, METRNL, MFAP2, MFNG, MGAT4B, MGLL, MICA, MICAL2, MICOS13, MIEN1, MIF, MINK1, MLF2,
MLLT1, MMP2, MMRN2, MPP2, MPST, MROH1, MRPL10, MRPL12, MRPL23, MRPL24, MRPL28, MRPL34, MRPL37, MRPL49, MRPL55, MRPS2, MRPS24, MRPS34, MSMO1, MT-CO3, MT1F, MT1G, MT1H, MT1HL1, MT1X,
MT2A, MTA1, MTCH2, MTCP1, MTMR14, MTUS1, MVP, MYC, MYDGF, MYG1, MYH10, MYH11, MYH9, MYL6B, MYL9, MYO1D, MYO1E, MYOF, MZT2A, NAA10, NAA60, NADSYN1, NANS, NARF, NAXE,
NBEAL2, NCOA3, NCOR2, NDFIP1, NDRG4, NDUFA1, NDUFA11, NDUFA2, NDUFAB1, NDUFAF3, NDUFB10, NDUFB2, NDUFB8, NDUFB9, NDUFC1, NDUFS8, NDUFV1, NDUFV3, NEDD8, NELFE, NES, NFE2L1, NFIA, NFIC, NFKBIA,
NIBAN2, NISCH, NME2, NME4, NMRAL1, NMT1, NOB1, NOMO3, NONO, NOP53, NOP56, NOSIP, NOTCH3, NOTCH4, NPDC1, NPIPA1, NPLOC4, NQO1, NT5DC2, NT5E, NUCB1, NUDC, NUDT17, NUMA1, OLA1,
OR10A3, ORAI2, ORMDL2, OS9, OST4, OSTM1, OTUB1, OVCA2, P2RX4, P3H1, P4HB, PABPC4, PARP4, PARVB, PBK, PCBD1, PCBP1, PCDH1, PCDHGA1, PCDHGC3, PCYOX1, PDCD6, PDCD6IP, PDGFB, PDHB,
PDIA5, PDIA6, PDLIM4, PDLIM5, PDLIM7, PDXDC1, PDXK, PDZD11, PEA15, PEBP1, PECAM1, PFKL, PFKP, PFN1, PGAP6, PGD, PGF, PGLS, PHB2, PHC2, PHPT1, PI4KB, PIEZO1, PIH1D1, PIM3,
PINK1, PIR, PKM, PKN1, PLD3, PLEC, PLEKHM2, PLEKHO1, PLOD1, PLOD3, PLP2, PLXNA2, PLXNB2, PLXND1, PMPCA, PNP, POLD2, POLD4, POLG, POLR2E, POLR2J, POLR2L, POTEKP, POU2F2, PPDPF,
PPIA, PPM1F, PPM1G, PPM1K, PPP1CA, PPP1R11, PPP1R13L, PPP1R16B, PPP1R18, PPP1R35, PPP1R7, PPP2R1A, PRAF2, PRAG1, PRDX2, PRDX5, PRDX6, PRELID1, PRKCSH, PRKD2, PRMT1, PRMT5, PRO1848, PRPF6, PRPF8,
PRRC2A, PRXL2A, PRXL2B, PSAP, PSMB5, PSMB8, PSMD1, PSMD2, PSMD3, PSMD4, PSMD8, PSME1, PSME4, PTBP1, PTDSS1, PTEN, PTGR1, PTGS1, PTMA, PTOV1, PTP4A2, PTPRF, PTTG1IP, PUF60, PXN,
QARS, QSOX1, RAB11FIP5, RAB5C, RABAC1, RABGAP1, RABL6, RAC1, RAC2, RAD23A, RAD52, RAI1, RALGDS, RALY, RANGAP1, RAPGEF1, RAPGEFL1, RASA3, RBM10, RBM14, RBM5, RBMS1, RBMX, RER1, RFNG,
RGCC, RGL2, RHOA, RHOC, RHOG, RHOJ, RHOT2, RIC8A, RIPOR1, RNASE1, RNASEK, RNF130, RNF135, RNF138, RNF19B, RNF4, RNF7, RNPS1, ROBO4, ROMO1, RPL10, RPL10A, RPL13, RPL13A, RPL18AP3,
RPL19, RPL22L1, RPL23A, RPL29, RPL3, RPL30, RPL32, RPL36, RPL36A, RPL38, RPL7A, RPL8, RPLP0, RPN1, RPS10, RPS16, RPS17, RPS18, RPS19, RPS2, RPS26, RPS6, RPS6KA2, RPS9, RRAS,
RRM2, RRP36, RSPH3, RTF2, RTL8C, RUVBL2, S100A11, S100A13, S100A6, SAE1, SAMM50, SARS1, SAT2, SAV1, SCAMP3, SCAND1, SCAND2P, SCARA3, SCD, SCN11A, SCYL1, SDF4, SDHA, SDHAP1, SEC13,
SEC14L1, SEC31A, SELENON, SEMA3F, SERF1B, SERPINB6, SERPINE1, SERPINH1, SF1, SF3B3, SFXN3, SGSH, SGTA, SH2B3, SH2D3C, SH3BGRL3, SH3BP4, SH3GL1, SH3GLB1, SH3TC1, SHANK3, SHC1, SHFL, SHKBP1, SHMT2,
SLC12A7, SLC16A3, SLC25A11, SLC25A29, SLC25A36, SLC25A39, SLC25A6, SLC29A1, SLC2A4RG, SLC39A1, SLC39A14, SLC3A2, SLC41A3, SLC44A5, SLC50A1, SLC52A1, SLC52A3, SLC6A8, SLC7A5, SLC9A1, SLIRP, SMARCA2, SMARCA4, SMARCC2, SMARCD1,
SMIM19, SMPD1, SMTN, SND1, SNHG16, SNHG7, SNHG8, SNN, SNRPA, SNRPB, SNRPC, SNRPD2, SNRPE, SNU13, SNURF, SNX17, SNX9, SPARC, SPATA20, SPCS1, SPHK1, SPINK5, SPNS1, SPOCK1, SPRN,
SPSB3, SPTAN1, SQLE, SREBF2, SRI, SRP19, SRPRA, SRPX2, SRSF4, SRSF9, SSBP4, SSRP1, STAB1, STARD4, STAT3, STAT6, STAU1, STIP1, STK24, STMP1, STOM, STUB1, STX10, STX2, STYXL1,
SUCLG1, SUMO3, SURF4, SYNCRIP, SYNGR1, SYNGR2, SYNPO, SYS1-DBNDD2, SYVN1, TAF10, TAF11, TAGLN, TAGLN2, TALDO1, TAPBP, TAX1BP3, TBC1D16, TBCB, TBCD, TBX1, TCEA2, TEX261, TFPI2, TGFB1, TGFB1I1,
TGFBR2, TGM2, THADA, THAP4, THBS1, THSD1, TIE1, TIMM10, TIMP1, TKT, TLE2, TLE5, TLN1, TM4SF4, TMBIM1, TMBIM6, TMED10, TMED3, TMEM109, TMEM132A, TMEM147, TMEM14B, TMEM182, TMEM214, TMEM219,
TMEM245, TMEM258, TMEM60, TMSB4XP8, TNFRSF10D, TNFRSF1A, TNFRSF21, TNS1, TNXB, TOMM5, TOMM6, TOR1A, TOX2, TP53, TP53INP2, TPGS2, TPI1, TPM2, TPM4, TPP1, TPT1, TRAF7, TRAP1, TRAPPC1, TRAPPC5,
TRIM25, TRIM27, TRIM28, TRIM47, TRIOBP, TRIP10, TRIP6, TRIR, TRMT112, TSHZ1, TSPAN14, TSPAN3, TSPAN4, TSPO, TTLL12, TTYH3, TUBA1B, TUBA1C, TUBB, TUBB2B, TUBB3, TUBB4B, TUBGCP2, TUFM, TUG1,
TUSC2, TWF2, TXNRD2, TYMS, UBA1, UBALD2, UBAP2, UBC, UBE2G2, UBE2H, UBE2R2, UBE2S, UBE2Z, UBL5, UBR4, UBXN1, UNC45A, UQCC2, UQCR11, UQCRC1, UQCRFS1, UQCRH, URM1, UTP14A, UXT,
VAMP8, VASH1, VAT1, VCP, VDAC1P1, VIM, VIPR2, VKORC1, VPS25, VPS28, VPS4A, VPS51, VWF, WARS1, WASF2, WASH3P, WASHC1, WDR1, WDR13, WDR6, WDR90, WIPI2, WWC3, XRCC5, YBX1,
YBX3, YIF1A, YIPF3, YKT6, YWHAE, ZBED3, ZDHHC9, ZFAS1, ZFP668, ZNF581, ZNF618, ZNRF1, ZSCAN18, ZSCAN4, ZSWIM8, ZYX

Down-regulated or lower (629):
RPL7A, DOCK4, GNG11, SET, SCAF11, CHIC2, RPL38, FOSL2, LOC339894, RPL9, PAPOLA, UBE2QL1, B4GALT1, RPS21, NOP58, GCNT2, CTBP1, YWHAG, SSBP3-AS1, GOLGA8H, LINGO3, LOC730004, DAB2, ADAM17, RSL24D1,
SCN11A, RPL12, NKTR, RPL23AP42, SNORA64, PRDX2, ATP5MJ, PTP4A1, MORF4L1, MGAT5, TCF4, ADD3, PCBP2, SLC38A1, OCIAD1, IGSF9B, ATP5MK, RAB5IF, PRO1621, ANXA1, RPL7AP12, RSU1, RBM6, CDC42, AI504432,
USP34, NLN, FLJ25694, SNX5, SBDSP1, PRKAR2A, MYL12A, EMCN, SUMO4, CTTN, YY1, RARG, RPL39, LZTS2, CLTC, HAPLN3, TJP1, UTRN, PTPRO, SPN, CBX3, TRIM65, BTG1, METTL9, MARCKS,
CCT5, ASNS, LOC440434, GIMAP5, ASPG, KTN1, FNDC3B, PDS5B, ANAPC16, UNC45A, FMNL2, ANAPC11, DIPK1A, DNAJA1, EDN1, SKP1, SAMD4A, HOXB4, PSMA2, RPL28, SNX20, HNRNPA2B1, RAB5A, HNRNPA1, MTHFD2,
CRYBG2, VDAC3, TNFSF15, PCDHGA8, RPL27A, TNRC6B, SGSM1, RERE, NPTN, SUGP2, HMGN1, CALM2, SUB1, TMT1A, KIAA0485, PPP1CB, PLS3, RPS6KA3, KYAT3, COL4A1, EIF4EBP2, PSMA4, ASAH1, ARF1, VAPA,
HNRNPH1, LOC90834, RNGTT, MYL6, ULK4, ESM1, CRTAC1, IQCJ-SCHIP1, TBCA, GJA1, HHIP, PAIP1, SNED1, HNRNPK, STMN1, TLK1, INHBA, RPS4X, RPS14P3, FLJ22536, SSR1, DSTN, NAMPT, MTPAP, AQP9,
MAFF, PCM1, TM2D1, HEXIM1, COCH, CD109, CBX5, LRRC8A, NFIA, DDX21, RBM44, RHEB, MED13L, HMGCLL1, ARPC3, SELENOF, EME1, IFITM6, SMURF1, ARL5A, GTSE1, RGS5, LOC100506171, EBNA1BP2, RPL27,
ZC3HAV1L, NOM1, MEDAG, DDX3X, SF3B6, DYNC1LI2, NMT2, RREB1, MYH11, PIP4K2B, RAB1A, LOC100505937, VMP1, PIN4, MAP1B, FRMD7, U2AF1, ICAM1, HNRNPL, BCAP29, BSND, RPL24, LAPTM4A, RSPH10B2, GPSM1,
PIP4K2A, CALM1, TMEM47, RPS29, IPO7, ELOVL5, MRPL57, SAT1, ARF6, MOG, EOGT, CCL2, ATP1B1, CLEC18C, LRRFIP1, ZNF598, DNAJC25-GNG10, YES1, EDIL3, TAMM41, LUZP6, PSMC2, PSMB1, SEC22B, RPS12,
HAUS2, SPTBN1, PUM1, NARS1, MALAT1, CDK17, NDUFC2, TRAM1, AP1S2, SPATS2L, LOC100131096, TPM1, ARHGAP1, BTF3, CHMP5, RPL23, CGAS, TRA2A, DCLRE1C, ADSS2, CAPZA1, PXDN, C11orf58, ATL2, TMEM50B,
ATF7IP, PSIP1, SDHD, PPP1CC, YPEL2, LOC100507328, PRRC2C, RPS25, HMGB1, TLN2, RNF11, TIMM17A, SELENOH, BLOC1S5, EIF3E, NFIB, TIRAP, RFLNB, RUFY2, UBXN2A, TSPYL1, RPS16, CFLAR, UACA, RALA,
RPS19, RPL35A, MYCT1, TNPO1, TGFB2, IRF2BPL, GATD1, RPL13A, HNRNPM, CSF2RA, RPL7, NBPF10, SLC7A11, DNAJC1, TMED2, MDM4, SMG7, CYP3A4, DICER1, ZNF354A, SNORA14B, XPOT, LOC148413, RPS7, TMA7,
RAB13, MKNK2, CAV2, RAC1, DBT, IPO9, EWSR1, KRT10, SUMO1, RPSA, PTMA, RND3, GATA3, ZNF664, LOC100996592, ELK3, GOLIM4, CDK6, HOXB2, LOC541471, CDK2AP1, ETS1, HES1, TCIM, THUMPD1,
ADAT3, WAC, ATP5F1E, RPL6, STAG2, UBE2B, TRIM5, DDR2, ZNF611, LILRB1, GASK1B, MBTD1, ANXA11, EGR1, PLIN2, EIF4G2, RPL34, HMGB3, SNHG20, IAH1, PNPLA2, TM9SF3, SON, EFNA1, ANXA7,
ROCK1, SLC7A2, RPL36AL, F11R, EIF5A, PLEKHA5, CCAR1, EIF2S2, ATG3, SRGN, UFSP1, SH3BP5, RBMS1, TANC1, PRKAR1A, SLC30A2, SEC11A, RFC5, TIMM9, DCAF8, SNW1, RPS2, UNC50, WSB1, PACS2,
SPARC, RPLP2, UBE2E1, PCMTD1, MBNL1, RPL4, ETNK1, TFPI, HIGD1A, ITGAV, ZNF490, DAAM1, LAMA4, CYCS, CTBP2, RTCB, ARGLU1, LIN52, FRA10AC1, YWHAQ, RRP1, CLIC4, PLIN3, RELL1, TXNDC9,
INTS4, SNRPB2, LOC100510649, RPL14, KPNA2, HIPK2, TOR1AIP2, RPL6P17, RASSF3, KLC1, UBE2D2, COXFA4, CDC42SE1, ATP5IF1, MACF1, RPS27L, LRRC40, ITGB1, H1-8, PHACTR2, TRA2B, CEPT1, RPL37, MZT2B, SRP14,
RP11-298P3.3, ANXA2, CRACR2B, PALM2AKAP2, LOC100996255, CMBL, CDY1, GOLGA4, TPT1-AS1, RPS15A, RPL22L1, MTREX, SNHG32, HGFAC, BEST1, SERBP1, SMAD1, SLFN5, SOX5, DDX59, CDV3, RPL41, EIF4A2, GAS5, GADD45A,
CALD1, HSPA13, IKBIP, EIF5B, B2M, ZNF320, USP31, RTN4, PRSS23, SLC36A2, FBXW12, SEPTIN7, COL8A1, FTH1, DAP3, APP, GNG12, EIF2S3, DHFR2, CDC50A, H4C3, KMT5A, HSPA8, TM4SF1, SRSF3,
DSTNP2, PHLDA2, ERGIC2, CDC42SE2, EEF1B2, TMSB15A, DDX5, TET3, CTNNB1, PPP3CA, USP45, PTP4A2, CPEB4, ZDHHC2, MFSD11, SRGAP3, TBC1D13, YWHAB, XIST, TCF7, HNRNPDL, NACA, EIF3M, MBNL2, TCTN2,
TBC1D24, RPS4Y1, TAF9, TMEM59, ATF6, WTAP, NPM1, UROD, NAP1L1, PTCHD1, CLDN19, RNH1, PARK7, RAP2B, GOLGA6L9, CAPZA2, UBE2N, LOC340085, BCAT1, SH3KBP1, RAB12, TMEM192, KARS1, RIN2, BBS9,
KIF5B, YWHAE, AKAP12, ZFP804A, LOC646241, RPS3A, EIF5, BBIP1, CDH13, NACA4P, ANKRD28, SLC12A2, PHACTR1, PRELID3B, ANP32B, SLC38A2, SYNPO2, BRD3OS, SSB, H3P6, SH3BGRL, EIF1B, OLAH, ATP6V0E1, ZNF587,
NPM1P22, RABL3, SLC12A6, MORF4L2, COX7A2P2, PSAT1, COX18, ITGB1BP1, ADM, BCL10, CHP1, C6orf62, FXR1, NME7, CMPK1, NORAD, MRPL17, SRGAP2C, TFRC, PDGFA, COPB1, ACTR2, RPL23A, LOC440983, C17orf58,
TMEM14B, MSH3, SUMO2, PRDX6, NUCKS1, RPS20, WDR31, GPR180, ITPRID2, TUBA1A, COX7A2, PRR11, EMC6, SHH, SF3B5, HSP90AA1, LOC100289333, MT-ND6, UQCRB, HCG_39912, ANXA2P2, TCAF1, RNF145, MCTP1, ZNF146,
KLF10, CRIM1, CHST5, EIF3H, PAIP2, NUMBL, MYH16, NUDT4, ARMCX3, LARP1, LIMD1, RPS13, RPL15, EHD4, RAD23B, NEAT1, ARL8A, BLOC1S2, LAMP1, ARHGAP18, UBC, ITM2B, CCT2, SERPINB9, LOC653972,
EFCAB11, RPL22, LOC100507254, CCDC163

Gene set: estradiol homo sapiens gpl570 gse16683 chdir
Study: GSE16683
